# CPC006 VCAP 24H-BRD-K25737009-40.0

Organism: Homo sapiens
Source: Enrichr library LINCS L1000 Chem Pert
Set type: genes differentially expressed after treatment with a drug or compound
Resource: https://clue.io/

Up-regulated or higher (126):
- AASS (aminoadipate-semialdehyde synthase)
- ABCA1 (ATP binding cassette subfamily A member 1)
- ADD3 (adducin 3)
- ADH5 (alcohol dehydrogenase 5 (class III), chi polypeptide)
- AKAP13 (A-kinase anchoring protein 13)
- AKR1C2 (aldo-keto reductase family 1 member C2)
- AKT1 (AKT serine/threonine kinase 1)
- ANK1 (ankyrin 1)
- ANP32A (acidic nuclear phosphoprotein 32 family member A)
- APIP (APAF1 interacting protein)
- APOBEC3G (apolipoprotein B mRNA editing enzyme catalytic subunit 3G)
- APOE (apolipoprotein E)
- ARID5B (AT-rich interaction domain 5B)
- ASPM (assembly factor for spindle microtubules)
- ATG10 (autophagy related 10)
- ATN1 (atrophin 1)
- AURKA (aurora kinase A)
- C2CD2L (C2CD2 like)
- CALM1 (calmodulin 1)
- CAP1 (cyclase associated actin cytoskeleton regulatory protein 1)
- CASKIN2 (CASK interacting protein 2)
- CAT (catalase)
- CBLL1 (Cbl proto-oncogene like 1)
- CCL25 (C-C motif chemokine ligand 25)
- CD40 (CD40 molecule)
- CD81 (CD81 molecule)
- CDC14A (cell division cycle 14A)
- CDHR1 (cadherin related family member 1)
- CDK10 (cyclin dependent kinase 10)
- CDKN2D (cyclin dependent kinase inhibitor 2D)
- CDKN3 (cyclin dependent kinase inhibitor 3)
- CLEC11A (C-type lectin domain containing 11A)
- CLN3 (CLN3 lysosomal/endosomal transmembrane protein, battenin)
- COCH (cochlin)
- COL8A2 (collagen type VIII alpha 2 chain)
- CORIN (corin, serine peptidase)
- CPD (carboxypeptidase D)
- CRBN (cereblon)
- CREB1 (cAMP responsive element binding protein 1)
- CREM (cAMP responsive element modulator)
- CSDE1 (cold shock domain containing E1)
- CYLD (CYLD lysine 63 deubiquitinase)
- CYP2J2 (cytochrome P450 family 2 subfamily J member 2)
- DCAF10 (DDB1 and CUL4 associated factor 10)
- DNAI2 (dynein axonemal intermediate chain 2)
- DNAJC6 (DnaJ heat shock protein family (Hsp40) member C6)
- DNMT3L (DNA methyltransferase 3 like)
- DTL (denticleless E3 ubiquitin protein ligase adapter)
- ECEL1 (endothelin converting enzyme like 1)
- EDEM2 (ER degradation enhancing alpha-mannosidase like protein 2)
- EFCAB11 (EF-hand calcium binding domain 11)
- EHD3 (EH domain containing 3)
- ELP3 (elongator acetyltransferase complex subunit 3)
- EP300 (EP300 lysine acetyltransferase)
- EPN2 (epsin 2)
- EPOR (erythropoietin receptor)
- EPS8 (EGFR pathway substrate 8, signaling adaptor)
- ERG (ETS transcription factor ERG)
- ERLIN1 (ER lipid raft associated 1)
- ESR1 (estrogen receptor 1)
- ETV2 (ETS variant transcription factor 2)
- EZH1 (enhancer of zeste 1 polycomb repressive complex 2 subunit)
- FBXL12 (F-box and leucine rich repeat protein 12)
- FBXO9 (F-box protein 9)
- FERRY3 (FERRY endosomal RAB5 effector complex subunit 3)
- FOXRED2 (FAD dependent oxidoreductase domain containing 2)
- GAA (alpha glucosidase)
- GAR1 (GAR1 ribonucleoprotein)
- GNA11 (G protein subunit alpha 11)
- GNG13 (G protein subunit gamma 13)
- GRID2 (glutamate ionotropic receptor delta type subunit 2)
- GRM4 (glutamate metabotropic receptor 4)
- GTSE1 (G2 and S-phase expressed 1)
- HEMK1 (HemK methyltransferase 1, mitochondrial release factors N(5)-glutamine)
- HSD17B11 (hydroxysteroid 17-beta dehydrogenase 11)
- HSPH1 (heat shock protein family H (Hsp110) member 1)
- IL15 (interleukin 15)
- IL6ST (interleukin 6 cytokine family signal transducer)
- INHBE (inhibin subunit beta E)
- INVS (inversin)
- ISL1 (ISL LIM homeobox 1)
- ITGB2 (integrin subunit beta 2)
- ITGB3 (integrin subunit beta 3)
- ITSN1 (intersectin 1)
- JUN (Jun proto-oncogene, AP-1 transcription factor subunit)
- KAT8 (lysine acetyltransferase 8)
- KCNJ5 (potassium inwardly rectifying channel subfamily J member 5)
- LOXL2 (lysyl oxidase like 2)
- MAP2K3 (mitogen-activated protein kinase kinase 3)
- MNAT1 (MNAT1 component of CDK activating kinase)
- MPC2 (mitochondrial pyruvate carrier 2)
- MVB12B (multivesicular body subunit 12B)
- NCAM1 (neural cell adhesion molecule 1)
- NPBWR2 (neuropeptides B and W receptor 2)
- NR2F6 (nuclear receptor subfamily 2 group F member 6)
- NRF1 (nuclear respiratory factor 1)
- OAT (ornithine aminotransferase)
- PAF1 (PAF1 component of Paf1/RNA polymerase II complex)
- PAX4 (paired box 4)
- PLCE1 (phospholipase C epsilon 1)
- PMP22 (peripheral myelin protein 22)
- PMPCA (peptidase, mitochondrial processing subunit alpha)
- PNLIPRP2 (pancreatic lipase related protein 2 (gene/pseudogene))
- PPARG (peroxisome proliferator activated receptor gamma)
- PRKAG2 (protein kinase AMP-activated non-catalytic subunit gamma 2)
- PTGDR (prostaglandin D2 receptor)
- PTK2B (protein tyrosine kinase 2 beta)
- RARB (retinoic acid receptor beta)
- RBM15B (RNA binding motif protein 15B)
- RFC5 (replication factor C subunit 5)
- RNF34 (ring finger protein 34)
- RPL18 (ribosomal protein L18)
- RRP8 (ribosomal RNA processing 8)
- SASH3 (SAM and SH3 domain containing 3)
- SPAG7 (sperm associated antigen 7)
- ST3GAL6 (ST3 beta-galactoside alpha-2,3-sialyltransferase 6)
- STX1A (syntaxin 1A)
- STXBP2 (syntaxin binding protein 2)
- SYK (spleen associated tyrosine kinase)
- TCF12 (transcription factor 12)
- TMEM97 (transmembrane protein 97)
- TRIM13 (tripartite motif containing 13)
- UNC93B1 (unc-93B1 regulator of TLR signaling)
- UTP25 (UTP25 small subunit processome component)
- XBP1 (X-box binding protein 1)
- ZNF33B (zinc finger protein 33B)

Down-regulated or lower (161):
ACOT13, ACTB, ACTR5, ADAM5, ADAMTS7, ADCY1, ADGRA2, ADGRE3, ADRB2, AGK, ALAD, ALOX12, AMH, ANKRD27, ANKRD36BP2, ANXA5, AP4S1, APAF1, ARAP3, ARHGAP26, ARHGAP28, ARL1, ARMC8, ASB1, ASNS,
ATM, ATP2C1, ATP5MJ, ATP6V0A1, ATP8B4, BABAM2, BACH1, BAD, BCL6, BTN3A1, C2CD2, CA12, CAPNS1, CAPRIN1, CAPRIN2, CBFB, CCND2, CD14, CD47, CD84, CDC123, CDC14A, CDC16, CDH18, CDK16,
CDK2, CDKL3, CDKL5, CENPA, CETP, CHMP6, CIZ1, CLTA, CNIH1, CNOT4, CNTLN, COL18A1, COL5A1, COPB2, COX5B, CR2, CYP2D6, DAXX, DBN1, DCAKD, DEGS1, DEPP1, DLK2, DNAAF1, DNAJC9,
DOK4, DUSP3, DYNC2LI1, EED, EGFR, EIF4EBP1, ELK1, ELMO1, ESRRA, FERMT2, FGFR2, FLJ11292, FOLH1, FRAT1, FRAT2, FUBP1, FXYD3, GABPB1, GATA2, GFI1B, GK, GMIP, GMPR2, GNAS, GPATCH3,
GPR25, GPRC5B, GPX7, GTF2A1, GUCY1A2, H2AC6, H2AC8, H2BC9, HAMP, HMBS, HNRNPC, HROB, HTATSF1, HTR5A, IARS2, IGFBP1, IKBKE, INKA2, ITGB5, JMJD6, KIF14, KIFBP, LAGE3, LSR, LYRM1,
MACF1, MAPK9, ME2, MSH6, MTERF3, MYL9, NIBAN1, NOTCH1, NT5DC2, ODR4, OXCT1, P4HA2, PAFAH1B3, PIP4K2B, PRKACA, PSME2, PSMG1, PTK2, RAI14, RPN1, SACK1E, SCAND1, SMNDC1, STAT5B, TARBP1,
TEDC2, TENT4A, TGFBR2, TIMM17B, TMEM259, TRAM2, YRDC, ZC2HC1C, ZMYM2, ZNF821, ZNF91
